Organism: Homo sapiens
Source: CM4AI KOLF21J CRISPRi Gene Perturbation Atlas, Harmonizome

Up-regulated genes (239):
ABCA8, ABCB11, ACE2, ACOD1, ACVRL1, ADGB, ADGRG1, AEBP2, AKNA, ALDH3B1, ALDH3B2, AMBP, AMIGO1, AQP7, ARHGAP20, ASDURF, ASNSD1, ATG7, AZGP1, B4GALNT1, BCKDHB, BOLA2, BRDT, BTC, BTLA,
C10orf53, C10orf71, C1QTNF4, C2CD4A, C6orf118, C8orf48, CABP5, CAPN11, CAPSL, CCDC134, CCDC154, CCDC171, CCER2, CCN3, CCNO, CCR9, CCT5, CD28, CD300A, CD5, CD8B, CDKL2, CEL, CHI3L2, CLASRP,
CLDN2, CLEC3A, CLIP4, CLK2, CLRN1, CNR2, COMMD6, CRHBP, CTAG2, CTXND1, CYP21A2, CYP26B1, CYP2A6, CYP4B1, DDX3X, DEFB131B, DEPP1, DNAI2, DNAJC5B, DNLZ, EDAR, EGR3, EIF4E1B, ENTHD1, EPHB3,
ESM1, FAM133A, FAM180A, FAM240C, FGF8, GAB1, GABRA6, GAST, GATA3, GCNT4, GHR, GLRA3, GMCL2, GML, GMNC, GPR52, GRID1, GRM5, GRXCR1, GSTA1, H1-1, H2AC1, H2BC3, HAO2, HAVCR1,
HIGD1C, HLA-DQA2, HMBOX1, HMGXB4, HRCT1, HTR2A, HTR6, IL1R2, ILDR2, JUND, KCND1, KCNN4, KCNS2, KCNT1, KCNV1, KCTD12, KLK2, KRCC1, KRTAP4-7, LAMP5, LASP1NB, LGALS7B, LITAFD, LRCOL1, LRIT3,
LRRC15, LRRC43, LRRC47, LSP1, MAD1L1, MAGEA12, MAGEC3, MBOAT4, MCF2L, MEPE, MLEC, MMP3, MPO, MRPL21, MUC13, MYO1G, NELFA, NFAM1, NFATC2, NIPAL4, NPAS4, NPBWR1, NPC1L1, NR1I3, NT5DC4,
OR10AG1, OR2A42, OR56A3, PCDHB11, PDCL2, PDXDC1, PIGZ, PIH1D2, PLAAT4, PNMA6F, PPBP, PPP1R26, PPP1R3G, PRDM13, PRDM8, PRSS22, PSORS1C1, PTGFR, RAB3IP, RAB40AL, RFPL3, RGL4, RGPD3, RNF133, RSPO1,
S100A1, SAA4, SACS, SARAF, SCLY, SCO2, SDR9C7, SERPINB5, SERTM2, SGPP2, SH2D4A, SH2D6, SIRPB2, SIX6, SLAMF1, SLC12A3, SLC40A1, SLC6A17, SLC6A18, SLC7A4, SMIM38, SMOC2, SOD3, SOHLH1, SOWAHB,
SP100, SPINK2, SPMAP1, SPOCK1, SPTA1, SSRP1, SSTR4, STMN4, SULT1B1, SUN3, TADA3, TAS1R2, TBC1D28, TDRD9, TEX36, TFAP2A, TMEM143, TMEM184A, TMEM215, TMEM238L, TMEM271, TNR, TRA2A, TRADD, TRIM63,
UBE2U, UBXN10, UQCC3, UTP6, VAV1, VCF1, VSTM5, VWA3B, WFDC5, WNT16, XCR1, YAE1, ZCWPW2, ZNF281

Silenced gene: MN1
